6hr acarbose
Rattus norvegicus, Enrichr library TG GATES 2020

Set type: genes differentially expressed in rat or human cells and tissues after a compound
Resource: https://toxico.nibiohn.go.jp/english/

Genes (55):
- Ccnd1 (cyclin D1)
- Lce3d (late cornified envelope 3D)
- Hivep1 (HIVEP zinc finger 1)
- Nr0b2 (nuclear receptor subfamily 0, group B, member 2)
- Ncald (neurocalcin delta)
- Zfp455l1 (zinc finger protein 455 like 1)
- Rbm15 (RNA binding motif protein 15)
- Got1 (glutamic-oxaloacetic transaminase 1)
- Edem1 (ER degradation enhancing alpha-mannosidase like protein 1)
- Ly75 (lymphocyte antigen 75)
- Rnf39 (ring finger protein 39)
- Parp4 (poly (ADP-ribose) polymerase family, member 4)
- Fasn (fatty acid synthase)
- Cdc25b (cell division cycle 25B)
- Tiparp (TCDD-inducible poly(ADP-ribose) polymerase)
- Alas1 (5'-aminolevulinate synthase 1)
- Ppm1k (protein phosphatase, Mg2+/Mn2+ dependent, 1K)
- Lurap1l (leucine rich adaptor protein 1-like)
- Fabp4 (fatty acid binding protein 4)
- Meox2 (mesenchyme homeobox 2)
- Igfbp2 (insulin-like growth factor binding protein 2)
- Net1 (neuroepithelial cell transforming 1)
- Cdkn3 (cyclin-dependent kinase inhibitor 3)
- Adh4 (alcohol dehydrogenase 4 (class II), pi polypeptide)
- Cpt1a (carnitine palmitoyltransferase 1A)
- Pcf11 (PCF11 cleavage and polyadenylation factor subunit)
- Cyp4a1 (cytochrome P450, family 4, subfamily a, polypeptide 1)
- Zkscan1 (zinc finger with KRAB and SCAN domains 1)
- Nedd9 (neural precursor cell expressed, developmentally down-regulated 9)
- Gde1 (glycerophosphodiester phosphodiesterase 1)
- Nrip1 (nuclear receptor interacting protein 1)
- Atp7b (ATPase copper transporting beta)
- Uba5 (ubiquitin-like modifier activating enzyme 5)
- Foxo3 (forkhead box O3)
- Lrig3 (leucine-rich repeats and immunoglobulin-like domains 3)
- Siglecf (sialic acid binding Ig-like lectin F)
- Insig1 (insulin induced gene 1)
- Cyp7a1 (cytochrome P450 family 7 subfamily A member 1)
- Cyp8b1 (cytochrome P450 family 8 subfamily B member 1)
- Tead1 (TEA domain transcription factor 1)
- Wipi1 (WD repeat domain, phosphoinositide interacting 1)
- Ezh1 (enhancer of zeste 1 polycomb repressive complex 2 subunit)
- Otub2 (OTU deubiquitinase, ubiquitin aldehyde binding 2)
- Rtp3 (receptor (chemosensory) transporter protein 3)
- Spink1 (serine peptidase inhibitor, Kazal type 1)
- Fam149a (family with sequence similarity 149, member A)
- Vgll4 (vestigial-like family member 4)
- Lox (lysyl oxidase)
- LOC100912031 (uncharacterized LOC100912031)
- Jun (Jun proto-oncogene, AP-1 transcription factor subunit)
- Atxn7l1 (ataxin 7-like 1)
- Gstp3 (glutathione S-transferase pi 3)
- Trak1 (trafficking kinesin protein 1)
- Ikzf5 (IKAROS family zinc finger 5)
- Crot (carnitine O-octanoyltransferase)
